LJP006 HME1 3H-AT-7519-0.37
Homo sapiens, Enrichr library LINCS L1000 Chem Pert

Set type: genes differentially expressed after treatment with a drug or compound
Resource: https://clue.io/

Up-regulated or higher (66):
NQO2 GLG1 FXYD5 ZSCAN18 PODXL PAPSS1 CETN2 AGL FGFR3 CEACAM6 NGRN SLCO1B3 LAPTM4B NUCB1 AEBP1 ZNF91 OLFM4 CRISP3 HLTF CFH TFPI KRT18 QPRT MDFIC PECAM1
ALDH5A1 ITM2A SMYD3 BEX3 CD59 MAGED1 RRAGD MMP7 MTUS1 SPARC FZD6 CPVL NTS TPD52 IFITM2 CLEC2B LTBP3 ADD3 IFITM1 MAGEA3 SELL IFITM3 PDIA4 ICAM3 PLBD1
MMP9 STOM ATP6AP1 PSPH EIF5A STEAP3 SERPINE2 CLGN SKIC2 CFB PSIP1 DPYD BCAP31 TNFSF10 S100A8 C3

Down-regulated or lower (123):
- ABL1 (ABL proto-oncogene 1, non-receptor tyrosine kinase)
- ADO (2-aminoethanethiol dioxygenase)
- ADRB2 (adrenoceptor beta 2)
- AHNAK (AHNAK nucleoprotein)
- AKAP12 (A-kinase anchoring protein 12)
- ANGPTL4 (angiopoietin like 4)
- ARAP2 (ArfGAP with RhoGAP domain, ankyrin repeat and PH domain 2)
- BMP2 (bone morphogenetic protein 2)
- BTG1 (BTG anti-proliferation factor 1)
- CBLB (Cbl proto-oncogene B)
- CCL4 (C-C motif chemokine ligand 4)
- CCNG2 (cyclin G2)
- CDC25A (cell division cycle 25A)
- CDC42EP4 (CDC42 effector protein 4)
- CDCA4 (cell division cycle associated 4)
- CDK5R1 (cyclin dependent kinase 5 regulatory subunit 1)
- CDKN1B (cyclin dependent kinase inhibitor 1B)
- CDKN1C (cyclin dependent kinase inhibitor 1C)
- CEBPB (CCAAT enhancer binding protein beta)
- CEBPD (CCAAT enhancer binding protein delta)
- CHIC2 (cysteine rich hydrophobic domain 2)
- CHST2 (carbohydrate sulfotransferase 2)
- CKS2 (CDC28 protein kinase regulatory subunit 2)
- CRIP1 (cysteine rich protein 1)
- CSNK1E (casein kinase 1 epsilon)
- CX3CR1 (C-X3-C motif chemokine receptor 1)
- CXCL13 (C-X-C motif chemokine ligand 13)
- DDIT4 (DNA damage inducible transcript 4)
- DDX21 (DExD-box helicase 21)
- DNAJB1 (DnaJ heat shock protein family (Hsp40) member B1)
- DUSP1 (dual specificity phosphatase 1)
- DUSP4 (dual specificity phosphatase 4)
- DUSP5 (dual specificity phosphatase 5)
- DUSP6 (dual specificity phosphatase 6)
- EHD1 (EH domain containing 1)
- EIF5 (eukaryotic translation initiation factor 5)
- ENPP2 (ectonucleotide pyrophosphatase/phosphodiesterase 2)
- EPB41L3 (erythrocyte membrane protein band 4.1 like 3)
- FEM1B (fem-1 homolog B)
- FHL2 (four and a half LIM domains 2)
- FLRT3 (fibronectin leucine rich transmembrane protein 3)
- FOXO1 (forkhead box O1)
- FZD7 (frizzled class receptor 7)
- GADD45B (growth arrest and DNA damage inducible beta)
- GEM (GTP binding protein overexpressed in skeletal muscle)
- GZMB (granzyme B)
- HAS2 (hyaluronan synthase 2)
- HERPUD1 (homocysteine inducible ER protein with ubiquitin like domain 1)
- HEXIM1 (HEXIM P-TEFb complex subunit 1)
- HIC2 (HIC ZBTB transcriptional repressor 2)
- HMGA2 (high mobility group AT-hook 2)
- HMOX1 (heme oxygenase 1)
- HOXA5 (homeobox A5)
- HSPA6 (heat shock protein family A (Hsp70) member 6)
- ICAM1 (intercellular adhesion molecule 1)
- IER2 (immediate early response 2)
- IER5 (immediate early response 5)
- ISG20 (interferon stimulated exonuclease gene 20)
- JMJD6 (jumonji domain containing 6, arginine demethylase and lysine hydroxylase)
- JUN (Jun proto-oncogene, AP-1 transcription factor subunit)
- KHDC4 (KH domain containing 4, pre-mRNA splicing factor)
- KLF11 (KLF transcription factor 11)
- KLF4 (KLF transcription factor 4)
- KLF6 (KLF transcription factor 6)
- KLHL21 (kelch like family member 21)
- KLK5 (kallikrein related peptidase 5)
- KRT14 (keratin 14)
- LMO3 (LIM domain only 3)
- MAFF (MAF bZIP transcription factor F)
- MAT2A (methionine adenosyltransferase 2A)
- MCL1 (MCL1 apoptosis regulator, BCL2 family member)
- MED17 (mediator complex subunit 17)
- MME (membrane metalloendopeptidase)
- MTSS1 (MTSS I-BAR domain containing 1)
- MYC (MYC proto-oncogene, bHLH transcription factor)
- NDRG1 (N-myc downstream regulated 1)
- NEDD4L (NEDD4 like E3 ubiquitin protein ligase)
- NFIL3 (nuclear factor, interleukin 3 regulated)
- NRIP1 (nuclear receptor interacting protein 1)
- NUP62 (nucleoporin 62)
- PDGFA (platelet derived growth factor subunit A)
- PFKFB3 (6-phosphofructo-2-kinase/fructose-2,6-biphosphatase 3)
- PFKP (phosphofructokinase, platelet)
- POGK (pogo transposable element derived with KRAB domain)
- PPIF (peptidylprolyl isomerase F)
- PSD3 (pleckstrin and Sec7 domain containing 3)
- PTN (pleiotrophin)
- PTX3 (pentraxin 3)
- RBM15 (RNA binding motif protein 15)
- RELB (RELB proto-oncogene, NF-kB subunit)
- RGS2 (regulator of G protein signaling 2)
- RHOB (ras homolog family member B)
- RIN2 (Ras and Rab interactor 2)
- RND3 (Rho family GTPase 3)
- RPP38 (ribonuclease P/MRP subunit p38)
- RRAS2 (RAS related 2)
- S100A14 (S100 calcium binding protein A14)
- SDC4 (syndecan 4)
- SERPINA1 (serpin family A member 1)
- SERPINB2 (serpin family B member 2)
- SERTAD2 (SERTA domain containing 2)
- SINHCAF (SIN3-HDAC complex associated factor)
- SLC38A1 (solute carrier family 38 member 1)
- SLC5A3 (solute carrier family 5 member 3)
- SLC6A14 (solute carrier family 6 member 14)
- SNX11 (sorting nexin 11)
- SOX4 (SRY-box transcription factor 4)
- SRC (SRC proto-oncogene, non-receptor tyrosine kinase)
- STK26 (serine/threonine kinase 26)
- SUV39H1 (SUV39H1 histone lysine methyltransferase)
- TAF1D (TATA-box binding protein associated factor, RNA polymerase I subunit D)
- TCL1A (TCL1 family AKT coactivator A)
- TGFBR3 (transforming growth factor beta receptor 3)
- TGIF1 (TGFB induced factor homeobox 1)
- THBS1 (thrombospondin 1)
- TOB2 (transducer of ERBB2, 2)
- TSC22D3 (TSC22 domain family member 3)
- VEGFA (vascular endothelial growth factor A)
- WEE1 (WEE1 G2 checkpoint kinase)
- XBP1 (X-box binding protein 1)
- ZFP36 (ZFP36 zinc finger CCCH-type)
- ZFP36L2 (ZFP36 like 2 zinc finger CCCH-type)
- ZMIZ1 (zinc finger MIZ-type containing 1)
